Vitamin K4_SW 1088
Homo sapiens, Harmonizome dataset Tahoe Therapeutics Tahoe 100M Perturbation Atlas

Vitamin K4 perturbation in SW 1088 cell line (Tahoe Therapeutics)

Set type: drug perturbation
Association: gene-drug perturbation associations by differential expression of gene following drug perturbation
Measurement: gene expression by RNA-seq

Increased expression (100):
- PRELID2 (PRELI domain containing 2)
- HMGA2 (high mobility group AT-hook 2)
- MACF1 (microtubule actin crosslinking factor 1)
- KYNU (kynureninase)
- SPTBN1 (spectrin beta, non-erythrocytic 1)
- LIMS1 (LIM zinc finger domain containing 1)
- ZCCHC7 (zinc finger CCHC-type containing 7)
- DLG1 (discs large MAGUK scaffold protein 1)
- PRKCA (protein kinase C alpha)
- RABGEF1 (RAB guanine nucleotide exchange factor 1)
- FN1 (fibronectin 1)
- AHNAK (AHNAK nucleoprotein)
- GLIS3 (GLIS family zinc finger 3)
- VEGFA (vascular endothelial growth factor A)
- DPYD (dihydropyrimidine dehydrogenase)
- GOLGB1 (golgin B1)
- TTC3 (tetratricopeptide repeat domain 3)
- MBD5 (methyl-CpG binding domain protein 5)
- PTPN12 (protein tyrosine phosphatase non-receptor type 12)
- DIAPH3 (diaphanous related formin 3)
- SDK1 (sidekick cell adhesion molecule 1)
- ANKRD36 (ankyrin repeat domain 36)
- KCNMA1 (potassium calcium-activated channel subfamily M alpha 1)
- ZSWIM6 (zinc finger SWIM-type containing 6)
- SMYD3 (SET and MYND domain containing 3)
- TANK (TRAF family member associated NFKB activator)
- TENT5A (terminal nucleotidyltransferase 5A)
- SMURF1 (SMAD specific E3 ubiquitin protein ligase 1)
- CENPF (centromere protein F)
- GLS2 (glutaminase 2)
- TAS2R14 (taste 2 receptor member 14)
- ZBTB20 (zinc finger and BTB domain containing 20)
- TPST1 (tyrosylprotein sulfotransferase 1)
- SEMA3A (semaphorin 3A)
- CTSB (cathepsin B)
- KANSL1 (KAT8 regulatory NSL complex subunit 1)
- ACTR2 (actin related protein 2)
- PDE4D (phosphodiesterase 4D)
- TBC1D8 (TBC1 domain family member 8)
- LHFPL2 (LHFPL tetraspan subfamily member 2)
- COL5A1 (collagen type V alpha 1 chain)
- MYH9 (myosin heavy chain 9)
- SFTPA2 (surfactant protein A2)
- GSE1 (Gse1 coiled-coil protein)
- WWTR1 (WW domain containing transcription regulator 1)
- PCNX1 (pecanex 1)
- EGFR (epidermal growth factor receptor)
- VTI1A (vesicle transport through interaction with t-SNAREs 1A)
- IL6 (interleukin 6)
- TOP2A (DNA topoisomerase II alpha)
- SLC5A3 (solute carrier family 5 member 3)
- PDXDC1 (pyridoxal dependent decarboxylase domain containing 1)
- COPG1 (coat protein complex I subunit gamma 1)
- HIBCH (3-hydroxyisobutyryl-CoA hydrolase)
- AGAP1 (ArfGAP with GTPase domain, ankyrin repeat and PH domain 1)
- FBXL7 (F-box and leucine rich repeat protein 7)
- MMP14 (matrix metallopeptidase 14)
- HIPK2 (homeodomain interacting protein kinase 2)
- CDK13 (cyclin dependent kinase 13)
- CDK19 (cyclin dependent kinase 19)
- UBAP2 (ubiquitin associated protein 2)
- ITGA3 (integrin subunit alpha 3)
- SCFD2 (sec1 family domain containing 2)
- ITGA2 (integrin subunit alpha 2)
- GPR173 (G protein-coupled receptor 173)
- CACNA1C (calcium voltage-gated channel subunit alpha1 C)
- PNPLA8 (patatin like domain 8, phospholipase A2)
- NRXN3 (neurexin 3)
- SSH2 (slingshot protein phosphatase 2)
- LRRFIP1 (LRR binding FLII interacting protein 1)
- MAML2 (mastermind like transcriptional coactivator 2)
- SEL1L (SEL1L adaptor subunit of SYVN1 ubiquitin ligase)
- ZNF133 (zinc finger protein 133)
- MYO9B (myosin IXB)
- RAD51B (RAD51 paralog B)
- LAMC1 (laminin subunit gamma 1)
- PSD3 (pleckstrin and Sec7 domain containing 3)
- ITCH (itchy E3 ubiquitin protein ligase)
- WARS1 (tryptophanyl-tRNA synthetase 1)
- SERINC1 (serine incorporator 1)
- TMF1 (TATA element modulatory factor 1)
- UGGT1 (UDP-glucose glycoprotein glucosyltransferase 1)
- MICAL3 (microtubule associated monooxygenase, calponin and LIM domain containing 3)
- ZC3H13 (zinc finger CCCH-type containing 13)
- LRP12 (LDL receptor related protein 12)
- GLG1 (golgi glycoprotein 1)
- CUL4A (cullin 4A)
- AAK1 (AP2 associated kinase 1)
- POTEF (POTE ankyrin domain family member F)
- PITPNC1 (phosphatidylinositol transfer protein cytoplasmic 1)
- ZNF841 (zinc finger protein 841)
- ZC3HAV1 (zinc finger CCCH-type containing, antiviral 1)
- COL4A1 (collagen type IV alpha 1 chain)
- ARB2A (ARB2 cotranscriptional regulator A)
- ENTPD7 (ectonucleoside triphosphate diphosphohydrolase 7)
- UMAD1 (UBAP1-MVB12-associated (UMA) domain containing 1)
- TRIM44 (TRIM family member 44)
- BPTF (bromodomain PHD finger transcription factor)
- AKT3 (AKT serine/threonine kinase 3)
- AVL9 (AVL9 cell migration associated)

Decreased expression (100):
GAPDH, SPARC, MT2A, ERO1A, B2M, TGFBI, HSP90B1, TMSB10, PDPK1, PABPC1, RBM39, RBPJ, NDRG1, NAMPT, ESYT2, VIM, IGFBP3, MARCKS, COL1A2, TPT1, ZNF292, HYCC1, ENO1, UBC, ANXA2,
LMAN1, ADM, TFG, UGCG, UBE2D3, PHLDA1, PRRC2C, UBR5, FTL, ZNF395, RPL11, HLA-B, QKI, FAM13A, KLF7, SERPINE1, ADAM9, INHBA, COL1A1, PRRC1, PKM, ARF4, STC1, P4HA1, PDIA3,
RLF, WAC, SLC2A3, RTN4, H3-3B, S100A6, CRIM1, ROBO1, RPS6, ELL2, NFKBIA, TMEM158, CTNNA1, INSIG2, TIMP3, RPL19, LOX, WSB1, NOP58, MAP4K5, EGR1, S100A10, TRA2A, TPM1, CADM1,
NFAT5, EHD2, HIP1, HSPA9, NUCKS1, EMP1, ALCAM, TPI1, VDAC1, LGALS3, REV3L, RICTOR, S100A9, HLA-C, CD99, HNRNPH3, DYRK1A, RAP1B, FHIP1A, ASAP1, TFPI, NABP1, MMAB, PI3, PNRC1
